Gene set: Tedizolid
Species: Homo sapiens
Database: Enrichr library LINCS L1000 Chem Pert Consensus Sigs
Set type: genes differentially expressed after treatment with a drug or compound
Resource: https://maayanlab.cloud/sigcom-lincs/#/Download

Up-regulated or higher (246):
CTSD, IDH1, OAT, DLK1, LOX, ANGPT1, AHR, PXDN, FJX1, SCGB2A1, NOTCH1, SLC25A6, FABP4, STEAP1, PSPH, HNRNPH2, COL6A3, SST, ARHGDIB, PDP1, COL4A5, SELENOF, SUGCT, ITGAE, DDX3X,
CLDN10, EXTL2, MAGT1, SELPLG, TPST1, SLC15A2, ASCL1, SEC24D, DPYD, MSLN, KRT7, ACTG2, MSMB, ATP6V1G1, MUC16, NDFIP1, CNIH1, THBS1, COL5A1, COLEC11, AMDHD2, PTGER4, HEY1, CD58, MAD2L1,
NR2F1, ADD3, CALD1, DGKZ, KRT19, COG7, LRRC40, CTNND1, SGCE, PPFIBP1, SPATS2L, GNG10, BGN, DCK, SPTSSA, LGALS3BP, PEG10, RGS4, PRPF4, SPINK2, DIPK1A, ETV1, SPATS2, IL1RAP, EIF2S3,
PTK2B, SAR1B, SPRY1, SNCA, DIO2, SLC1A3, XPO1, MICB, ACTL6A, ACTN1, PCLAF, PROM1, POLE2, TSPAN6, MYLK, SPIN1, CCNG2, LAMP5, CPM, FNDC3B, FABP5, TMEM135, FBXL12, YWHAH, DCUN1D4,
APOBEC3B, LRRC17, LAMC1, PLAAT4, ASRGL1, TRAM1, LIMA1, GUCY1B1, TFRC, ITGA6, ATP6V1D, EPCAM, KIF20A, CASP10, UGCG, RARRES1, TMT1A, ACYP1, MAGEH1, SCN3A, WWC1, IGLL1, LDB2, CDK1, CHSY1,
ANKRD6, GUCY1A1, ZNF652, ACTA2, ARID5B, MYCN, DNAJC12, TFEC, ANPEP, CDH11, COL3A1, MUC5AC, PLCB1, KLF10, PRDX4, FST, RNF167, COL10A1, ELAVL4, TCTA, STK10, NPR3, B4GALT5, PSMA4, SLC31A1,
TM4SF1, GAPVD1, SMC1A, LXN, ARHGAP29, FOXC1, SYT1, CLEC11A, CDKN2A, KDM6A, KLHL24, GABRP, CP, MMP11, MGST2, EDEM3, PHACTR1, HSD17B11, RBM3, LUM, CD164, POLE3, PUDP, EIF5A, WASL,
SNAP25, MRPL12, MRPS16, PEG3, PIR, MAGED2, ASPN, MARCKS, PNMA2, RGCC, SNAI2, MEIS2, FAM3C, ZNF189, TEX30, SMURF2, AKAP12, LGALS2, OSBPL1A, THBS2, RMI1, BSPRY, ACADM, NFE2, SHC1,
GAS1, TBL1XR1, VTCN1, SMS, CHGA, FBLN5, RAD23B, PLK2, DDT, CILP, RHOBTB1, PTX3, RECK, PCSK1N, CD200, HTRA1, VPS13A, NID2, ATXN1, TACSTD2, NQO1, PDGFRA, NREP, FMO1, SERPINH1,
ID4, SRPX, RRS1, EFHD1, SORBS2, INPP5F, TFPI2, TPP2, TNFSF4, DKK1, NUSAP1, BCL11A, KRT23, BAMBI, ADAM12, F2R, RFK, ENC1, LYPLA1, IGF2BP3, KLF2

Down-regulated or lower (247):
AATF, ABTB2, ACKR1, ACKR3, ACTC1, ADGRG2, ADIRF, AHNAK2, ALDH2, ALOX5, ANKRD11, ARAP2, ATP10B, ATP1A2, BAG6, BANK1, BLNK, BMP2, BRD4, BTG2, BTG3, C2CD2, C2CD5, C5AR1, CADM1,
CCL19, CCL20, CCL21, CCL4, CCR2, CD14, CD163, CD40, CD55, CD8A, CDA, CDSN, CEACAM7, CFTR, CHI3L1, CKB, CKMT2, CLC, CLIC3, CLIC5, CLTB, CLU, CNPY3, COL4A3, CPA3,
CR2, CSRP1, CST3, CST6, CYBB, CYFIP2, DAXX, DDAH2, DDX3Y, DEFA5, DEGS1, DNAJB2, DSC3, DSG1, DSG3, DST, DSTN, DUOX2, DYNC1LI2, EEF1A2, EIF1AY, EIF3A, EIF5B, EMP2, EMP3,
ENAH, ENO2, EPHB2, EPHX1, EPS8L2, F13A1, FABP1, FADS3, FAM50A, FBXO28, FCER1A, FCGR3B, FLG, FOXF1, FTH1, FZD5, G0S2, GABRE, GATA2, GBP2, GFPT2, GPC4, GPD1L, GPNMB, GPR183,
GRB14, GRIA2, GRN, GTF2IRD1, GZMB, HBB, HDC, HIP1R, HSPA2, HSPB8, IDH3B, IFI30, IGFBP6, IL11, IL1RN, IL7R, ITPR3, KCTD5, KDM5D, KLHL21, KLRF1, KMT2A, KRT1, KRT20, KYNU,
L1TD1, LCK, LCP1, LEFTY1, LMNA, LRP4, LRRFIP1, LSS, LTB, LUZP1, LY6D, MAMLD1, MAOA, MET, MMP12, MMP3, MOCOS, MT1H, MT1M, MT1X, MX1, MYO5A, NAV2, NCF2, NDRG1,
NEBL, NELFE, NINL, NR3C1, NSFL1C, NUDC, NVL, OLFM4, PCCA, PCDH9, PCP4, PDLIM4, PGAM1, PINK1, PKP1, PLA1A, PLA2G4C, PLCB4, POLR2I, PPL, PRAME, PRDX2, PRUNE2, PSAP, PSMC3,
PTGDS, PTP4A2, QKI, QPCT, RAB13, RABEP2, RAC1, RARRES2, RBPJ, RHBDF1, RNASE1, RNASE6, RORA, RPS4Y1, RUBCNL, S100A10, S100A12, SALL1, SAP18, SCEL, SELENBP1, SEMA3B, SERPINF1, SERPING1, SFTPD,
SIK1, SLC19A2, SLC26A3, SLC2A1, SLC38A1, SLC39A8, SLC43A3, SLC6A8, SLC7A5, SLCO1B3, SLCO4A1, SPINK5, SPP1, SPRR1B, SPRR2B, SRD5A1, STEAP3, STUB1, STX4, TCL1A, TFF1, TGFBI, TGFBR3, THBD, TIMP1,
TMEM158, TNNC1, TPD52L1, TPSAB1, TPSB2, TRIP6, TUBB2A, TUBB2B, TXNL4B, UAP1, USP47, USP7, USP9Y, VAMP3, VAT1, VEGFA, WBP1L, YBX3, ZFP36L1, ZIC1, ZNF12, ZNF586
